Organism: Homo sapiens
Source: Enrichr library RNAseq Automatic GEO Signatures Human
Set type: genes differentially expressed between conditions of a GEO RNA-seq study

Up-regulated or higher (250):
RPSA, CLDN12, SLC39A9, DGKH, RPL18AP3, WSB1, TSEN15, STAG1, TMEM182, AL136097.1, RP11-124L9.2, RUFY2, SELENOT, IGIP, KLHDC10, FEM1C, MYSM1, CREM, UBE2V2, STRADB, CHUK, CCNT2, BMS1P1, TENT4B, AREL1,
ABCB10, RP11-603J24.9, USP32P1, PDE7A, COX6A1P2, FNTA, TSC1, NPIPB4, EFR3A, UBE2Q2P2, NBEA, NPHP3, INPP5A, ZFP1, ZNF721, RP11-447L10.1, ZNF24, MIER3, ZMAT1, PDS5B, CUL3, PDSS2, ZBTB41, DCAF13, PRR13P5,
CEP290, FEM1B, TRAPPC6B, CYSLTR1, RP11-1223D19.1, USP37, XPO7, SMIM13, ANKRD26, TNRC6C, IGSF6, ATXN10, PRPF38A, ARK2N, HYDIN2, SUDS3, BTF3L4, VRK3, EYA3, DPY19L3, ALG10B, ZDHHC21, HYCC2, MSANTD2, HHIP,
CEP192, AP2A1, RP11-124L9.1, SLC16A7, NAPEPLD, TMTC3, SRGN, VCPKMT, OTULIN, NDNF, CSNK1G3, RO60, KIN, ABCC5, PPP4R2, SECISBP2, NKTR, EPHA2, FAM227B, RP11-572P18.1, SCAF11, ALG13, ZCCHC10, HP1BP3, DICER1,
GALNT1, DMTF1, UBE3B, MYL12B, AC013264.1, FSIP2, SMCHD1, MIPOL1, CCDC91, ZNF507, ANAPC13, ASTE1, ZMYM2, BRWD3, GDAP2, MTMR9, SYT1, CBL, P4HA1, DCAF7, CAB39, RBM5, RHOT1, ABCD3, ZNF84,
ATXN7, CSDE1, TBC1D12, YIPF1, RP11-288E14.2, CNEP1R1, CFAP44, GNRH1, ITGA10, NUFIP2, MFAP4, RICTOR, DENND6A, C2CD5, ENTPD5, AP003419.11, MTRNR2L11, N4BP2, ENTPD4, RFX3, IREB2, RBM8A, KLLN, VPS13A, UBE4A,
INIP, BTF3L4P2, MED21, TRAPPC2, ASF1A, G2E3, RP11-153M7.3, HDHD2, KLHL28, SYPL1, MAMDC2, BTAF1, NEO1, ARMC10, GID8, TEAD1, PTK2, PTK7, SLCO1B3, IKZF2, PPIP5K2, LA16C-431H6.6, AGO3, CTD-2574D22.6, NBN,
FAM234B, PCGF3, SLC9A6, KLHL2, UBE2J1, PPFIA1, POLB, ADGRD1, AC004057.1, EYS, CH507-9B2.9, MAP3K2, ZNF713, RP11-1023L17.1, ZBTB34, BTRC, NCBP3, FAM135A, HABP4, GNPNAT1, DCP2, CCDC144A, CLASP2, SLC25A16, SPATA6L,
NPEPPS, GGPS1, GSDMB, HECTD2, B3GALT5, RP11-466H18.1, CLK4, UHMK1, DDX18, ZRANB2, GOLGA6L9, FAM20B, ARHGAP18, PCM1, PURA, MDM4, CNOT6, H3P6, RC3H1, CROT, MIGA1, ACOT11, PFN1P2, OGA, CTD-2287O16.1,
PLEKHA3, SH3YL1, KLRA1P, SRD5A1, ZNF823, ZNF280D, PTEN, TIA1, LAPTM4B, DOCK5, TLR4, CEP162, CFAP418, AMZ2P1, ISLR, OTUD3, GPR158, TMEM212, GTPBP8, REL, SCFD1, MOSPD2, IKZF5, TXLNGY, CPE

Down-regulated or lower (250):
DNAJC30, MALSU1, MINK1, HLA-A, MAT2B, RCN1P2, FOXK2, FTH1P7, C19orf53, NID2, EEF1A1P28, CDKN1A, MLLT6, SNX12, EIF1AXP1, NPM3, EEF1A1P9, STX6, UBE2Z, AAMP, NELFA, FBLN2, JSRP1, RBM15B, RPL7AP6,
NKIRAS2, TMEM256, SHISA5, TUBBP1, MTATP6P1, UQCRFS1P1, FAM168B, MTCO1P40, EEF1A1P5, ARL8A, DHX58, WDR18, NUCB1, EEF1A1P14, TKT, PHLDA3, POMGNT1, MRPL12, TSPYL1, NDUFA7, ADCK2, MPI, RP11-553P9.1, GPI, RP11-7D5.2,
GALNT2, NOP10, TMEM160, PGM1, HAUS2, ACO1, TADA2B, UBALD1, MT-ATP8, RPL7P9, HNRNPA1L3, LSM4, CRKL, CHERP, CTD-2545G14.7, RAC1P2, NETO2, ARMH3, VPS51, EEF1A1P22, IGFBP7, USP5, FTH1P23, PLAC9, CNPPD1,
FTH1P2, PSPC1, MTCO2P12, EDF1, COA6, ATF5, S100A6, ZNF271P, TACO1, SREBF1, TOMM22, EVA1B, TSHZ1, CTD-2410N18.5, PHC1, CPSF4, FTH1P21, NUDC, TBCA, RP11-439L8.2, EEF1A1P24, ZNF513, SPATA18, CHRDL1, RPS3AP6,
PSME3IP1, RPL13AP5, FAHD1, FBXO10, SNED1, ACTBP2, MRPL11, AP5B1, RTN4RL2, TRIP6, POLR2J4, HELZ2, TMEM9B, SIMC1, MKRN1, PRR13, C17orf58, HSD17B14, EEF1A1P8, VAMP7, ZNF628, CIAO2B, COX5B, RCN3, FTH1P5,
APH1A, MTCO3P12, TMA7, FARP2, EEF1A1P10, NDUFA3, HLA-F, ERAL1, UBXN1, MTCO1P2, CD68, NEDD8, GUCD1, MEA1, ZNRD2, UQCR11, EEF1A1P6, ACSL3, HDAC10, EVI2A, SART1, ZGPAT, CNOT3, FBXW2, SIRT6,
SLC6A6, IFITM1, ZNF787, FTH1P16, MTCO2P2, REPIN1, RP11-692N5.2, A4GALT, RP11-624L12.1, SLC39A1, PRAF2, IRX1, PTMAP5, DDX28, RPL4P4, EEF1A1P1, CLIP2, TIMM13, HLA-K, EEF1A1P30, ARHGEF1, CLCA2, AK4, NPM1P27, EEF1A1P3,
ZFAND3, EIF4A1P2, EFNB1, LPCAT3, CNPY4, ENTREP3, SRI, CIMAP1B, CTD-2063L20.1, UBBP4, FTH1P8, SSNA1, EEF1A1P4, MTND4P35, CTC-435M10.3, CDC37, BAHCC1, MARK4, GAMT, RPS26, FTH1P10, ERI1, RAMACL, RNH1, AMBRA1,
ACP2, SYNJ2BP-COX16, SCAND1, MTCO1P12, DDX24, SMIM12, CDIP1, HECTD3, CNPY3, EEF1A1P12, DGLUCY, FTH1P12, EEF1A1P16, PHLDB3, SARS2, LIN37, RP11-175P19.2, FDXR, EEF1A1P19, AC090094.1, MTND5P11, EEF1A1P17, IFI27L2, SLC66A2, FTH1P20,
NSDHL, EEF1A1P13, AURKAIP1, EEF1A1P32, NAA20, IFITM2, RPS3AP5, CTB-50L17.10, MAPKAP1, CBX6, EVI2B, RP11-122G18.7, ATP5ME, ADCY9, NHLRC1, GBGT1, PCDHGA2, NDUFB7, NME3, ACTG1P9, CHTF8, TMEM97, FTH1P3, IFITM3, GTF2F1

Gene set: Integrated Motif Activity Factors GSE104537 1
Study: GSE104537
